Gene set: LJP005 BT20 24H-torin-2-0.12
Species: Homo sapiens
Database: Enrichr library LINCS L1000 Chem Pert
Set type: genes differentially expressed after treatment with a drug or compound
Resource: https://clue.io/

Up-regulated or higher (56):
- SCG5 (secretogranin V)
- CYFIP2 (cytoplasmic FMR1 interacting protein 2)
- LXN (latexin)
- CCDC28A (coiled-coil domain containing 28A)
- MT1H (metallothionein 1H)
- CD74 (CD74 molecule)
- SOX4 (SRY-box transcription factor 4)
- ANKRD36B (ankyrin repeat domain 36B)
- DPP4 (dipeptidyl peptidase 4)
- ERBB3 (erb-b2 receptor tyrosine kinase 3)
- IRS2 (insulin receptor substrate 2)
- HLA-DPA1 (major histocompatibility complex, class II, DP alpha 1)
- HEY1 (hes related family bHLH transcription factor with YRPW motif 1)
- GAB2 (GRB2 associated binding protein 2)
- CLEC2B (C-type lectin domain family 2 member B)
- FUCA1 (alpha-L-fucosidase 1)
- MTSS1 (MTSS I-BAR domain containing 1)
- PLEKHA5 (pleckstrin homology domain containing A5)
- MT1F (metallothionein 1F)
- MLPH (melanophilin)
- PIK3IP1 (phosphoinositide-3-kinase interacting protein 1)
- CDK19 (cyclin dependent kinase 19)
- FOXN3 (forkhead box N3)
- SGK1 (serum/glucocorticoid regulated kinase 1)
- CELF2 (CUGBP Elav-like family member 2)
- TMT1A (thiol methyltransferase 1A)
- MT1E (metallothionein 1E)
- LGALS8 (galectin 8)
- PTCH1 (patched 1)
- COL6A3 (collagen type VI alpha 3 chain)
- VAT1 (vesicle amine transport 1)
- RGL1 (ral guanine nucleotide dissociation stimulator like 1)
- TPP1 (tripeptidyl peptidase 1)
- MAN2B1 (mannosidase alpha class 2B member 1)
- HBP1 (HMG-box transcription factor 1)
- GGA1 (golgi associated, gamma adaptin ear containing, ARF binding protein 1)
- MT1G (metallothionein 1G)
- LAMP2 (lysosome associated membrane protein 2)
- CYTH1 (cytohesin 1)
- CEMIP (cell migration inducing hyaluronidase 1)
- DST (dystonin)
- AZGP1 (alpha-2-glycoprotein 1, zinc-binding)
- SAT1 (spermidine/spermine N1-acetyltransferase 1)
- GLUL (glutamate-ammonia ligase)
- CCN2 (cellular communication network factor 2)
- ENPP2 (ectonucleotide pyrophosphatase/phosphodiesterase 2)
- PLIN2 (perilipin 2)
- ABCA1 (ATP binding cassette subfamily A member 1)
- GADD45B (growth arrest and DNA damage inducible beta)
- KLHDC2 (kelch domain containing 2)
- MT1X (metallothionein 1X)
- LPXN (leupaxin)
- RALGDS (ral guanine nucleotide dissociation stimulator)
- BCL6 (BCL6 transcription repressor)
- BACE2 (beta-secretase 2)
- FST (follistatin)

Down-regulated or lower (57):
PGK1, UBE2E3, TRIP13, AKR1B10, KLF4, S100A9, PDXK, UAP1, AKR1C2, STRA13, ALDOA, CBR3, ENO1, PNP, MCM3, ANXA3, CAV2, MYBL2, SKP2, ATP1B1, G0S2, PGM1, MCM7, MRPL12, PLOD2,
MLF1, CXCL10, MELK, PKM, CKS1B, PSMG1, IMPA2, PRMT1, TFDP1, S100A7, CAPN2, CSE1L, UCHL1, TAGLN2, LSM4, CDC20, IGKC, RFC4, IGKV1-5, SFN, COL5A1, HACD3, MMP12, FLRT3, FASN,
MCM4, PYCR1, PFN2, HSP90AB1, HSPD1, VCAN, RRM2
